# CPC006 HT29 24H-BRD-K92317137-10.0

Organism: Homo sapiens
Source: Enrichr library LINCS L1000 Chem Pert
Set type: genes differentially expressed after treatment with a drug or compound
Resource: https://clue.io/

Up-regulated or higher (227):
AASS, ABCD3, ABCF2, ABI2, ACTG1, ADCY2, ADH5, ADRA2A, AK2, AKAP8L, AKR1B1, ALDH3A1, ANGPT2, ANKRA2, AP1S1, AP2S1, APBA1, APMAP, APOE, APOOL, APPBP2, ARHGAP28, ARHGAP33, ARHGEF10, ART1,
ATP11A, ATP2B2, ATP2B3, ATP6V0A2, BAP1, BTD, C11orf71, C1orf116, C1QA, CAMK2G, CAPZA2, CASC3, CASP1, CAST, CCDC59, CCKAR, CCL25, CCNC, CCND2, CCR9, CCT8, CD44, CDC14B, CDC27, CDC40,
CDV3, CEP104, CEP76, CHML, CHMP1B, CILP, CLIP1, COCH, COL11A2, COPZ1, COPZ2, CPA2, CPD, CTBP1, CYLD, CYTH1, DCAF11, DDB1, DDX31, DICER1, DKFZP434A062, DSN1, DTL, DTNA, ECPAS,
EDA2R, EFCAB11, EIF1AX, EIF2B3, EN1, EPS8L1, ERG, FAH, FAM149B1, FN1, FOXC2, FOXM1, GABRB3, GABRG2, GLP2R, GPR107, GPR22, GPR65, GTF2E2, HACL2, HAVCR1, HEMK1, HHLA1, HLA-DRA, HLTF,
HMGA2, HNF4G, HNRNPAB, HOMER2, HOXA1, HSP90B1, HSPG2, HSPH1, HTR5A, IFNA14, IFNGR1, IKBKB, IKBKE, IL16, IL17RC, IL1RN, IMPG2, INTS3, INVS, IQCH, ITGA2B, ITGB2, ITGB3, ITM2B, ITPK1,
JAK3, JPT2, KDM4A, KDM4C, KERA, KIAA0319L, KIF18B, KLHL21, KLKB1, LAMB4, LAMP2, LAP3, LYRM1, MAP2K2, MAP4K5, MEAK7, MEIS3P1, MELK, MPC2, MT1G, MTERF3, MTMR7, MTMR8, NBR1, NCKAP1,
NCR3, NPEPL1, NPHP4, NPR1, NPRL3, NPTN, NPTX1, NRP2, NSMAF, NUSAP1, ODR4, OLFML2B, OPRM1, P4HA2, PBX1, PHGDH, PKLR, PLCE1, PMEPA1, PMM2, PNOC, PPP1R9A, PRCP, PRKAG2, PRPF18,
PSG3, PTK2B, PTPN22, PTPRF, PTPRJ, RAB11A, RAB14, RBFOX1, REEP4, REG1CP, RNF34, RPA1, RREB1, SH3BP5, SIGLEC8, SLC25A13, SLC26A1, SMG7-AS1, SMYD3, SOS2, STUM, SUB1, TADA3, TAF4, TAFAZZIN,
TANK, TAOK1, TBC1D1, TCERG1, TCP10L3, TCP11L1, THRA, TLL2, TM9SF2, TMT1A, TNFRSF9, TPI1, TRAM2, TRIM13, TWF2, UBE2C, UBQLN2, ULK2, UTP14A, ZNF407, ZNF586, ZNF783, ZNF787, ZNF79, ZNHIT2,
ZNHIT3, ZNHIT6

Down-regulated or lower (113):
ABCG1, ADAM28, ADAMTS2, AKAP1, ALX4, AOX1, AP3S2, ATP2B1, ATP6V1D, ATXN1, ATXN7L1, AUP1, B4GALT1, BBS9, BCAT1, BEND5, BHLHE40, BHMT2, BLMH, BLOC1S1, BNIP3L, C11orf58, CALM1, CAPN1, CAPNS1,
CAPRIN1, CASKIN2, CBS, CCDC15, CCN2, CEP57, CEP97, CES3, CHRNA5, CLCN4, CLDN11, CLIC1, CLPP, COL4A6, COPB2, CREBBP, CSGALNACT2, CSTF1, CTRB2, DAG1, DLEC1, DNAH3, DUSP3, DYNLL1, DYRK1B,
EFCAB14, EGFR, EHBP1, EHD1, ETV6, FBLN2, FCER2, FHL1, FKBP4, FMO2, FOXK2, FOXO4, FPGT, FXYD7, GAB2, GABBR2, GAP43, GAR1, GINS1, GPR88, H1-1, HAND2, HDGFL3, HESX1, HHEX,
HILPDA, HK3, HS3ST1, IFNA2, IGF2R, ING1, INPP1, ITGB4, JMJD6, KIF14, LIPA, LPGAT1, LSR, MBNL1, MTCL1, NCK2, NFIL3, NIBAN1, NIPSNAP1, NUP133, PAK6, PFKL, PIK3R4, PMS2P3, PSMD10,
RFX5, RLBP1, RTN2, SKIC2, SUGCT, THNSL1, TLR4, TMCO1, TMEM109, ZMYM2, ZNF821, ZNF83, ZNF862
